CPC004 HA1E 24H-anagrelide hydrochloride-10.0
Homo sapiens, Enrichr library LINCS L1000 Chem Pert

Set type: genes differentially expressed after treatment with a drug or compound
Resource: https://clue.io/

Up-regulated or higher (43):
- ABCA6 (ATP binding cassette subfamily A member 6)
- ABHD2 (abhydrolase domain containing 2, acylglycerol lipase)
- ALDH4A1 (aldehyde dehydrogenase 4 family member A1)
- AMDHD2 (amidohydrolase domain containing 2)
- ANKRA2 (ankyrin repeat family A member 2)
- AP1M2 (adaptor related protein complex 1 subunit mu 2)
- APOBR (apolipoprotein B receptor)
- BBX (BBX high mobility group box domain containing)
- BCKDHB (branched chain keto acid dehydrogenase E1 subunit beta)
- BET1 (Bet1 golgi vesicular membrane trafficking protein)
- BMAL1 (basic helix-loop-helix ARNT like 1)
- BTBD1 (BTB domain containing 1)
- CDK5 (cyclin dependent kinase 5)
- CEP76 (centrosomal protein 76)
- CIB2 (calcium and integrin binding family member 2)
- CREB1 (cAMP responsive element binding protein 1)
- CREM (cAMP responsive element modulator)
- DEXI (Dexi homolog)
- EHD3 (EH domain containing 3)
- ESR1 (estrogen receptor 1)
- G6PC2 (glucose-6-phosphatase catalytic subunit 2)
- GNA11 (G protein subunit alpha 11)
- GTF2H2B (general transcription factor IIH subunit 2B (pseudogene))
- H2BC8 (H2B clustered histone 8)
- HNF4A (hepatocyte nuclear factor 4 alpha)
- HSP90B1 (heat shock protein 90 beta family member 1)
- ITSN1 (intersectin 1)
- KAZN (kazrin, periplakin interacting protein)
- KIR3DL1 (killer cell immunoglobulin like receptor, three Ig domains and long cytoplasmic tail 1)
- KRT31 (keratin 31)
- LILRB3 (leukocyte immunoglobulin like receptor B3)
- MROH9 (maestro heat like repeat family member 9)
- NFKBIA (NFKB inhibitor alpha)
- NUDT7 (nudix hydrolase 7)
- OGT (O-linked N-acetylglucosamine (GlcNAc) transferase)
- PLXDC1 (plexin domain containing 1)
- PLXNB1 (plexin B1)
- RFPL2 (ret finger protein like 2)
- RNMT (RNA guanine-7 methyltransferase)
- SPPL2B (signal peptide peptidase like 2B)
- SQLE (squalene epoxidase)
- SRGN (serglycin)
- TBKBP1 (TBK1 binding protein 1)

Down-regulated or lower (52):
NBR1 ATP5PF EHMT1 LOC220594 PIGF GPX1 GGCX ATXN2L ABR ITGA4 DMP1 CPS1-IT1 KLHL26 CPNE6 CHAC1 ZKSCAN4 AKR1C1 BBIP1 IPO7 DHRS2 MIIP MTMR7 AGXT COPZ1 CSF2RA
BABAM2 MEIS3P1 AFF1 ATP9A CACNA1I NCR3 GK2 BAD ZNF593 CDO1 IKBKB CHD7 DKK3 ASAP2 AAGAB LOC100287483 IGFBP1 CD7 IGSF3 MAP2K2 NFE2L2 ARHGAP19 CDK2 KCND2 HUNK
ATP2B1 CCL5
